Organism: Mus musculus
Source: Enrichr library HDSigDB Mouse 2021
Set type: gene signatures collected for Huntington's disease research
Resource: https://www.hdinhd.org/

Genes (956):
Il6st, Mrpl21, Nipsnap2, Ogdh, Slitrk4, Riok1, Zfp36, Actc1, Sec31a, Micu3, Ccdc136, Cdc42bpa, Stard3nl, Ggnbp2, Apool, Rab3gap1, Aff3, Stk38l, Apoo, Cdh11, Rab18, Sncaip, Lrrc4c, Vps35, Fam219b,
Tfdp2, Stard4, Jpt1, Taf1b, Pvr, Arhgef39, Cenpe, Taf13, Pbx1, Golgb1, Sox6, Catsper1, Glo1, Mpp7, Spag16, Taok1, Cdkn2d, Uhmk1, Cfap206, Mapre3, Srsf12, Chpf, Bbs4, Hook1, Psen2,
Chrna6, Ube2n, Dpcd, Sec62, Fam234b, Cacng2, St6galnac5, Dnajb14, Cetn2, Sptbn2, Runx1t1, Macrod2, Nr4a2, Olfm1, Rmdn1, Cfap36, Tars2, Bclaf3, Mpzl3, Septin6, Myo5a, Brinp2, Ass1, Sarnp, Fst,
Gadd45b, Tceal5, Cpeb3, Insm2, Bscl2, Rab3a, Chst1, Il6, Nnt, Slc25a15, Bicd1, Nol4, Ehd3, Scfd1, Tpbg, Lkaaear1, Nkiras1, Slitrk3, Xk, Socs3, Gtf2a1, Comtd1, Csrnp3, Nme5, Rnf128,
Cfap221, Pla2g12a, Ankdd1a, Erbb4, Oxct1, Elavl4, Hes1, Scaper, Snapc3, Myg1, Bhlhe40, Rassf9, Vamp4, Gsk3b, Ppp2r1a, Csmd3, Akap14, Cacna2d2, Tex9, Nrip3, Ubxn6, En1, Inpp4b, Dlk1, Scamp5,
Bsn, Arhgap44, Vwa8, Tmem100, Akap6, Alkbh8, Pmpcb, Mn1, Hpca, Gpr3, Cux2, Slc25a21, Jun, Ppm1j, Vav3, Tbc1d9, Ccdc148, Enpp5, Smpx, L3mbtl3, Fhl1, Shank2, Pon1, Fam81a, Lrrc3b,
Mdga2, Siae, Ctnna2, Dzip1, Nipsnap1, Guca1a, Pdzd8, Atg5, Galt, Foxa2, Snapc5, Cox7b, Gabbr1, Csmd2, Pias2, Bex1, Cdk5r1, Sh3gl2, Rab6b, Cyfip2, Emc7, Gsg1l, Ugp2, Rgs7, Nudt10,
Krt222, Trnp1, Tafa3, Ift57, Grsf1, Ppp4r4, Plcb1, Arc, Igsf3, Fam110b, Eaf1, Ap2a1, Sdccag8, Ube2v2, Smyd3, Aebp2, Atp2b3, Cacna1g, Pin1rt1, B3galnt2, Siah3, Ece2, Atp6v1c1, Dipk1b, Slc2a6,
Cend1, Cdc50a, Ddi2, Reep2, Armh4, Nefl, Sh3bgrl2, Ap3m2, Dpp10, Gnao1, Pcdh15, Klhl1, Rims3, Sox30, Uprt, Rgs16, Cish, Npm2, Gfm1, Nrep, Kdg4, Rtn2, Tmx4, Klhdc9, Slc7a4,
Eif5a2, Cadps, Ift81, Uqcc1, Mcfd2, Pde8b, Ncapg, Foxp2, Orc5, Phyh, Pcdha1, Slc30a9, Cmas, Coro2a, Acadm, Susd4, Mlf1, Klhl7, Pja2, Pptc7, Tspoap1, Bnc2, Ywhab, Pkia, Riox2,
Mcts1, Ank2, St8sia1, Chchd6, Sod1, Tlk1, Nr2c2, Ndufs1, Zfpm2, Tceal3, Ttc19, Bag4, Rap1gap, Atg7, Il19, Itsn1, Yaf2, Syt14, Ptpn4, Rgs7bp, Col11a1, Ark2c, Large1, Rps6ka6, Msrb2,
Snx25, Uqcrh, Csnk2a1, Thoc7, Gadd45a, Ret, Trim36, Elovl4, Aldh5a1, Cadm3, Ano10, Micu1, Inpp5a, Foxa1, Grm1, Dnajc21, Ache, Fos, Opa1, Avl9, Mapk1, Ndufa5, Cnksr3, Cnih3, Sez6,
Hdgfl3, Rundc3b, Scrn3, Itpr1, Dda1, St3gal2, Sema6d, Ncan, Hmgcs1, Denr, Mrpl2, Kpnb1, Lclat1, Cert1, Twist1, Astn2, Epha5, Snx10, Ptpro, Cep44, Ube2q2, Fam43b, Psmd1, Dstn, Mcc,
Phf23, Ccdc25, Cog5, Cyp2s1, Bnip3, Tnnc2, Rgs6, Asb5, Dld, Impa1, Cxxc4, Ccdc28a, Ndufaf7, Rbfox2, Kcnd3, Ccdc32, Zfp64, Tubb2a, Ahcyl2, Marchf4, Fbxl16, Phactr2, Spata7, Sox11, Gabra2,
Fndc5, Ranbp9, Aff2, Cops8, Ebf3, Vezt, Map9, Suds3, Morn4, Sclt1, Fkbp3, Bend6, Atp9a, Ppm1e, Plekha5, Rasl10b, Pdcd5, Nexmif, Drd2, Cacnb4, Mark1, Disp2, Parl, Ubfd1, Gpr161,
Pmch, Gpr68, Snx16, Atrx, Ntn4, Tbc1d19, Noct, Mindy3, Sncg, Ddx10, Lyrm1, Dlat, Npnt, Mims1, Syt4, Klhl28, Ero1a, Camkmt, Insm1, B4galnt1, Jmy, Fam171b, Dkk3, Kif3a, Rimbp2,
Lrrn3, Srrm4, Kncn, Pnpla8, Map3k9, Cnst, Pphln1, Kcna2, Rnft2, Gcc2, Syne1, Clvs2, Gpr26, Ammecr1, Fig4, Traf3, Smap1, Paip1, Rims4, Osm, Kcnt2, Stau2, Rab1a, Lsm14b, Pdhx,
Sfxn1, B4gat1, Gng3, Dnttip2, Rgs17, E2f3, Gpm6a, Opcml, Bccip, Pcdh7, Pcyox1, Sema3e, Klhl15, Thbs1, Rab3c, Lin7a, Luzp2, Fam13c, Map2, Rims2, Glrx5, Cyb5r1, Aqp11, Ogdhl, Syt17,
Tomm34, Kcnj6, Trim9, Lmtk2, Trpc6, Npy5r, Smpd1, Magi3, Ak8, Kctd16, Cpeb2, Tub, Tmem132b, Dok6, Lmo3, Ak9, Borcs5, Tox, Ift70a2, Clybl, Jhy, Rnf150, Krt24, Katnal2, Rab9b,
Sik1, Cisd1, Ptn, Rundc3a, Resp18, Rfx3, Ndufaf2, Mrfap1, Lsm11, Nlgn1, Acsl6, Arl1, Fgf13, Rnf168, Abraxas2, Pde3a, Thbd, Vkorc1l1, Atp2b2, Dnm1l, Th, Aagab, Psip1, Ghitm, Mkx,
Tbca, Stx12, Acot13, Fam184a, Mb, Lrrc49, Csmd1, Rnmt, Asph, Sdc1, Sem1, Slc2a3, Dhrs11, Plcd4, Pfkm, Bend4, Frmpd1, Lin28b, Rab14, Cngb1, Ppp2r5e, Spin1, Tmem242, Fbxo11, Lyzl6,
Slc25a25, Ift54, Gabrb3, Nipsnap3b, Dnajb9, Wdr17, Reps1, Nme7, Astn1, Csdc2, Dab1, Dgki, Nrg4, Gucy1b1, Gbe1, Ctxn1, Ddah1, Lrfn2, Camk2b, Spa17, Cfap263, Ddx42, Ubr7, Gdpd5, Cldn1,
Il1rap, Ccdc6, Sftpd, Zc2hc1a, Pid1, Cd55, Ift74, Eipr1, Lrfn5, Mmp16, Rgs22, Ttr, Lztfl1, Sult4a1, Scn3a, Ankrd50, Gprasp3, Ppil4, Rdh12, Synj1, Slc38a6, Lonrf2, Nckap1, Spast, Rrm1,
Acot7, Sag, Hook3, B4galt6, Adgrb3, Tmc5, Tmem263, Akap12, Ankmy2, Mcu, Brcc3, Amigo1, Vma21, Tmem135, Plcl2, Efnb3, Nsg2, Ttc39c, Slc6a3, Cep170, Ncam1, Slc24a3, Cds1, Mamdc2, Lsamp,
Gbf1, Bfsp1, Psd3, Slc7a8, Gabrb1, Slc35g2, Bend5, Gabbr2, Rhoq, Btrc, Itpkc, Pcdh17, Plppr4, Myoz3, Frrs1l, Zyg11b, Atp6v1f, Tubb2b, Kcnq3, Slc8a2, Plaa, Abat, Elmod1, Sv2c, Adam9,
Htr2a, Cdk14, Nceh1, Bex3, Farp1, Odad4, Mrpl1, Btg2, Cadm2, Klhl13, Hpcal4, Pnma3, Lrpprc, Slc35d3, Cdh10, Pip5k1b, Ar, Ntsr1, Wnt3, Olfm3, Sgip1, Ap1m1, Ubash3b, Zdhhc23, Lrrc7,
Mtpap, Hk1, Osbpl6, Dynlt5, Nell2, Crmp1, Catsper2, Lypd1, Oxnad1, Mrpl35, Pianp, Polr2e, Rapgef4, Khdrbs2, Aldh1a7, Cilk1, Fdx2, Hspa4l, Sergef, St3gal1, Exoc1, Fam162a, Glod4, Hmgcll1, Mtrf1l,
Atp8a2, Nucb2, Septin3, Cdk7, Smarcc2, Cep85l, Ptgs2, Cry2, Lmx1a, Dmd, Slc35f1, Kcnip1, Nos1ap, Gap43, Slc10a4, Ppp2r2b, Cltc, Vps26b, Nedd4l, Nkrf, Ralgps2, Atxn10, Polr2m, Lrriq1, Pitx3,
Plch1, Pdcd10, Apeh, Gadd45gip1, Ptchd1, Scp2, Fsd1l, Dagla, Svop, Cenps, Ocrl, Trmt10c, Tubb3, Dnaaf4, Cacna1e, Kcnma1, Mrpl15, Erc2, Snap91, Cdkl3, Gabra3, Trpv2, Fosb, Ppargc1a, Nrxn2,
Slc17a8, Ddc, Cdc37l1, Ralyl, Gabra4, Erc1, Pkib, Chn1, Slitrk5, Fundc1, Fgf12, Sdsl, Ociad1, Eif2s1, Npas4, Cdh6, Nrxn3, Kcnb2, Lingo2, Clip3, Galnt11, Ggct, Numbl, Rph3a, Cdk5r2,
Cul2, Slc18a2, Brinp1, Scamp1, Egr1, Lmbr1, Ugcg, Slit2, Orc6, Daam1, Grm5, Cep126, Anapc15-ps, Kras, Syt1, Xkr4, Ube3a, Npr3, Cep170b, Cdh8, Gpc5, Ube2j1, Ccdc170, Dync2li1, Ppat,
Rnaseh2b, Dapl1, Elapor1, Cplx2, Ankrd6, Mapk10, Dgkb, Rsph1, Rfx4, Eaf2, Enpp1, Ldhb, Wnt3a, Optn, Gse1, Timm23, Mcf2, Slc4a3, Rrm2, Pigz, Sumo3, Cbln1, Prmt8, Ublcp1, Sntg1,
Cryzl1, Rspo2, Immt, Dll3, Adam23, B3galnt1, Fbxl2, Necab3, Syap1, Sub1, Zbtb10, Pcnx2, Cltb, Cd6, Usp33, Mrps35, Tcea2, Rpf2, Satb1, Rnd3, Chsy3, Robo2, Mob4, Osbpl10, Clcn5,
Ank1, Tyw2, Saxo1, Lonp2, Grin3a, Slc2a13, Ankrd26, Fxyd7, Cnrip1, Gdpd1, Msh3, Nrxn1, Cdh12, Clstn2, Caap1, Slc41a2, Rtl9, Ppfia2, Scn2a, Btbd7, Adgrl3, Wasf3, Slc1a4, Scn9a, Caprin1,
Lrrtm2, Cadps2, Gpr162, Nqo2, Prpf18, Gria1, Rnd1, Vps50, Hebp2, Cntn6, Pfdn4, Cfl2, Creg2, Vav2, Pank3, Prkag2, Katnal1, Lnx1, Dcx, Mpped2, Nrg3, Ppfia3, Clip1, Dhdds, Sdc2,
Slc25a11, Rwdd2a, Kcnb1, Pip4p2, Tuba4a, Basp1, Mkks, Ndfip1, Actr6, Cacnb2, Elavl2, Fzd3, Frmpd4, Prrt3, Tsn, Mgat4c, Fabp7, Lrrn2, Vgll3, Tmem108, Mettl9, Cnnm1, Srgap3, Gnal, Atl1,
Zdhhc21, Vrk1, Rasgef1a, Nap1l5, Me1, Lnx2, Pak3, Smarcd3, Pld3, Guf1, Me3, Tff3, Cntn5, Rbks, Brwd1, Bphl, Ttc1, Ophn1, Grik5, F12, Pdzrn4, Lrrc20, Gprin3, Dennd1b, Fam241b,
Pim2, Dusp5, Ndufa10, Fbxw11, Syngr1, Camk2d, Sv2a, Cers6, Blvra, Sacm1l, Nudcd1, Gnb5, Cntn4, Ccdc43, Abca5, Vps13a, Mrps15, Celf3, Taf7l2, Ttpal, Chd5, Mrps25, Dhx36, Gsap, Cplane2,
Ebag9, Rbms3, Akap9, Mindy4, Ccdc34, Spata20

Set: Genes Down-Regulated In Parkinson Disease Markers In Human Substantia Nigra GSE26927
Study: GSE26927
